# Mouse liver 5 months vs 24 months GSE25325 aging:292

Organism: Mus musculus
Source: Enrichr library Aging Perturbations from GEO
Set type: genes differentially expressed between older and younger samples
Resource: http://www.ncbi.nlm.nih.gov/geo/

Up-regulated or higher (308):
Aacs Abhd17a Acadm Acly Acnat2 Acot13 Acot3 Acsl5 Acss2 Adh1 Adipor1 Agtr1a Akr1a1 Alb Aldh1a1 Aldh1a7 Aldh2 Aldob Ambp Amy1 Anpep Anxa5 Apoa2 Apoa4 Apoc3
Apon Aqp8 Arl1 Arpc3 Asgr1 Asgr2 Ass1 Atf5 Atp5mj Bag3 BC002163 BC048546 Bhmt Blvrb C1qb C1qc C4a Capns1 Cat Ccl9 Ccn2 Cd59a Cd81 Cdo1 Cebpb
Ces1f Cfp Cidea Cidec Clec2d Cmpk1 Cmtm8 Coa6 Cops9 Cox5a Cox5b Cox6a1 Cox6b1 Cox6c Coxfa4 Cp Csad Cst3 Cstb Scp2 Cyb5a Cyb5b Cyb5r3 Cyp2c67 Cyp4a14
Dazap2 Dbi Dcn Depp1 Crp Ebp Ebpl Eci1 Ecm1 Eef1b2 Ehhadh Eif1 Eif4ebp2 Elob Elovl5 Elovl6 Eno1 Etfa Fads1 Fam162a Fcer1g Fcna Fdps Fga Fgb
Fgl1 Fh1 Fkbp8 Fth1 G0s2 Gabarap Gapdh Gas6 Gatd3a Gc Gclm Glrx Glrx5 Glud1 Gm10029 Gm12816 Gm6988 Gnai2 Gpx4 Grcc10 Gsta1 Gsta2 Gsta4 Gstm1 Gstm2
Gstp2 Gstt1 H1f2 H2-D1 H2-Q10 Hamp Herpud1 Hgsnat Hint1 Hint2 Hmgcl Hsd11b1 Hsd17b12 Hsp90b1 Dap Ifi27 Ifitm1 Ifitm2 Ifitm3 Iscu Itih4 Itm2b Iyd Jtb Khk
Krt8 Laptm4a Lcn2 Ldha Lgals1 Lgals3bp Lgals9 Lipa Lrg1 Ly6e Lyz1 Gck Mat1a Mfsd2a Mgst3 Mlf2 Mpnd Mrpl14 Mrpl23 Mrpl30 Mrpl33 Mrps12 mt-Atp6 mt-Co2 mt-Cytb
mt-Nd1 mt-Nd4l Mt1 Psap Mug2 Mup3 Mup5 Nadk Ndufa1 Ndufa12 Ndufa2 Ndufa7 Ndufs7 Ndufs8 Nherf1 Noct Oaz1-ps Orm1 P4hb Pah Paqr9 Pcyt2 Pemt Pex11a Plekhb1
Plpp3 Pmvk Pnpla3 Pnpla7 Rbp4 Ppia Ppif Ppp1r3c Prdx1 Prkaca Psmb1 Psmb4 Psmb6 Psme1 Ptms Rab5if Rdh11 Rdh16 Reep3 Reep6 Retreg1 Rhou Rn18s Rnf187 Rpl10a
Rpl12 Rpl18 Rpl23 Rpl26 Rpl27 Rpl28 Rpl34 Rpl35 Rpl36a Rpl37 Rpl38 Rpl39 Rpl41 Rpl9 Rplp1 Rplp2 Rps11 Rps12 Rps15 Rps16 Rps19 Rps21 Rps24 Rps25 Rps26
Rps27l Rps29 Rps3 Rps4x Rps5 Rps7 S100a11 Sc5d Scd1 Sdr39u1 Sec13 Sec61g Selenos Serinc1 Serpina12 Serpina1c Serpina1d Serpina3m Serpina7 Slc25a1 Slc25a10 Mup1 Acat2 Sod1 Spcs1
Stard10 Sult1a1 Tax1bp1 Me1 Tecr Tfr2 Timm8b Tkfc Tle5 Tmem14c Tmem176a Tmem254 Tmie Tmsb4x Tomm6 Tspan12 Tst Ttr Tuba1b Tubb4b Ubb Ubb-ps Uba52 Ubl3 Uqcr11
Uqcrc2 Uqcrh Vegfb Vkorc1 Vsig4 Wfdc17 Wfdc2 Wfdc21

Down-regulated or lower (291):
Hyal2, Proc, Hpx, C6, C9, Sdc4, Mvb12a, Selenbp2, Klf9, Sgpp1, Prodh2, Hdgfl2, Prnp, Pbld2, Nme1, Gsto1, Cyp8b1, Tm2d2, Cdh1, Rpn2, Hmgcs2, H2ac20, G6pc1, Llgl2, Rnpepl1,
Sf3b2, Hamp2, Gadd45g, Rpl36al, Ugt2b36, Alas1, Ndfip1, Hsd17b2, Acaa1b, H2ac13, Mup6, Atad3a, Sult2a8, Retsat, Cyp1a2, Serpinf1, Ube2l3, Klhdc10, Hsd3b5, Nat8f1, Bscl2, Klhdc2, Hp, H2ac18, Serpina1a,
Hnrnpc, Bag1, Bhmt2, Igfbp4, Apoa5, Cyp3a11, Rida, Trap1, Lypla2, Fkbp4, Serpina1e, Mup4, Gldc, Gpat4, Tapt1, Arl6ip1, Cyp2d10, Slc25a15, Hgfac, Surf4, Lasp1, Amdhd1, Haao, Akr1c12, Slc47a1,
Osgin1, Ndufv1, Slc35b2, Apof, Keg1, Aplp2, Cd164, Vps28, Cfi, Cyp2c23, Mrps34, Nnmt, Dio1, Ugt3a2, Hacd3, Hibadh, Cish, Nlrp6, Abcb4, mt-Nd5, Ftcd, Cyp4f13, Tmem205, Msrb1, Aqp9,
H6pd, Cyp4a12b, Serpina4-ps1, Rnase4, Apol7a, Nat8f2, Nrep, Aox3, Slco2b1, Smarcd2, Grb7, Tmem147, H2ac10, Cyp2d22, Abcd3, Poldip2, Gamt, Abcb11, Arg1, F9, Orm2, Adipor2, Saa1, Slc6a12, Slc27a5,
Cyp7b1, C2, F10, Mlxipl, Etnppl, Pxmp2, Azgp1, Gpt2, Tmem238, Cyp4v3, Foxq1, Mien1, Ddah1, Klkb1, Cyp2c37, Plk3, Serpina10, Retreg2, Gltpd2, Mup20, Mrpl2, Hnf4a, Nipsnap1, Igfals, Atp5mf,
Evi5, Ugt2b1, F2, Eif5, Cyp2a5, Ca3, Tmem256, Hc, Gstp1, Comt, Acadsb, Mrpl17, Acaa2, Atox1, Inmt, Xbp1, Serpina3n, Hpd, Glo1, Sephs2, Hhex, Cyp2a12, Serpina1b, Rps8, Phlda1,
Hal, Ubl5, Urah, Mgst1, Apeh, Tmbim6, Sod2, Ndrg2, Eef1g, Egr1, Zcchc24, Hba-a1, Apom, Hbb-bt, Hsd17b10, Gnmt, Rnaset2b, Hsp90ab1, Mup2, Spop, Ubxn1, Eif3d, Mettl26, Apoe, Ephx2,
H2bc7, Gulo, Saa4, Suds3, Lrp10, Hbb-bs, Selenop, Agmat, Cyp2e1, Mcee, Ces3b, Errfi1, Szrd1, Itih3, Cyp27a1, Itih1, Erdr1x, Ppp2ca, Pnpo, Ccs, Gpx1, Kynu, Etfb, Cyp2d9, Ces3a,
Slc46a3, Psmc4, C3, Slc22a1, Polr2l, Lamp1, Mrpl36, Akr7a5, Trf, Cpt2, Vcp, Hsd17b4, Copa, Tmt1b, Ppib, Pttg1ip, Glyat, Grina, Ces1b, Foxa3, Hspa9, Syvn1, Plg, Oat, Cyp2c50,
C8b, mt-Nd4, Lrrc8d, Cyp2c70, Cox4i1, Fah, Gstk1, Vtn, F11, Qprt, Rdh7, Akr1c19, H2ac19, Atp5f1b, Slc25a45, Gpt, Mlycd, Asl, Rarres2, 2210419D22Rik, Apoc4, Nudt7, Aars1, Etfrf1, Cps1,
Inhca, Apoc1, Mup21, Gm6548, Gcgr, Tbcel, Antkmt, Fgg, Tlcd2, Aldh1l1, Dus1l, Uroc1, Zyx, Grhpr, Ces1d, Prkacb

Study: GSE25325
